Gene set: Pentamidine (isethionate)_MIA PaCa-2
Species: Homo sapiens
Database: Harmonizome dataset Tahoe Therapeutics Tahoe 100M Perturbation Atlas
Description: Pentamidine (isethionate) perturbation in MIA PaCa-2 cell line (Tahoe Therapeutics)
Set type: drug perturbation
Association: gene-drug perturbation associations by differential expression of gene following drug perturbation
Measurement: gene expression by RNA-seq

Increased expression (100):
- SEMA3A (semaphorin 3A)
- PTMA (prothymosin alpha)
- HSP90AB1 (heat shock protein 90 alpha family class B member 1)
- KTN1 (kinectin 1)
- EZR (ezrin)
- RAI1 (retinoic acid induced 1)
- TMSB4X (thymosin beta 4 X-linked)
- DPYD (dihydropyrimidine dehydrogenase)
- MT2A (metallothionein 2A)
- SRGAP1 (SLIT-ROBO Rho GTPase activating protein 1)
- IL1RAPL1 (interleukin 1 receptor accessory protein like 1)
- DST (dystonin)
- EFNA5 (ephrin A5)
- PTPRF (protein tyrosine phosphatase receptor type F)
- BCAR3 (BCAR3 adaptor protein, NSP family member)
- PLEKHA4 (pleckstrin homology domain containing A4)
- IFI6 (interferon alpha inducible protein 6)
- NFAT5 (nuclear factor of activated T cells 5)
- CAPRIN2 (caprin family member 2)
- NPM1 (nucleophosmin 1)
- SET (SET nuclear proto-oncogene)
- PLK2 (polo like kinase 2)
- PSD3 (pleckstrin and Sec7 domain containing 3)
- TPM4 (tropomyosin 4)
- GBE1 (1,4-alpha-glucan branching enzyme 1)
- ENO1 (enolase 1)
- ANTXR2 (ANTXR cell adhesion molecule 2)
- B2M (beta-2-microglobulin)
- HIVEP3 (HIVEP zinc finger 3)
- F2R (coagulation factor II thrombin receptor)
- RAD50 (RAD50 double strand break repair protein)
- VIM (vimentin)
- SRSF11 (serine and arginine rich splicing factor 11)
- RAD51B (RAD51 paralog B)
- EPHA4 (EPH receptor A4)
- PRRC2C (proline rich coiled-coil 2C)
- TANC2 (tetratricopeptide repeat, ankyrin repeat and coiled-coil containing 2)
- SPATS2L (spermatogenesis associated serine rich 2 like)
- AHNAK2 (AHNAK nucleoprotein 2)
- RPS3 (ribosomal protein S3)
- RIGI (RNA sensor RIG-I)
- RPS12 (ribosomal protein S12)
- TAF15 (TATA-box binding protein associated factor 15)
- UACA (uveal autoantigen with coiled-coil domains and ankyrin repeats)
- EIF2AK2 (eukaryotic translation initiation factor 2 alpha kinase 2)
- CFAP299 (cilia and flagella associated protein 299)
- FTL (ferritin light chain)
- MOK (MOK protein kinase)
- P4HA1 (prolyl 4-hydroxylase subunit alpha 1)
- TTC3 (tetratricopeptide repeat domain 3)
- CADM2 (cell adhesion molecule 2)
- RAB27B (RAB27B, member RAS oncogene family)
- OSBPL8 (oxysterol binding protein like 8)
- PTPN12 (protein tyrosine phosphatase non-receptor type 12)
- SYT1 (synaptotagmin 1)
- PUS7 (pseudouridine synthase 7)
- TSC22D1 (TSC22 domain family member 1)
- AKAP9 (A-kinase anchoring protein 9)
- NPEPPS (aminopeptidase puromycin sensitive)
- TOP2A (DNA topoisomerase II alpha)
- HNRNPU (heterogeneous nuclear ribonucleoprotein U)
- PDGFC (platelet derived growth factor C)
- TPR (translocated promoter region, nuclear basket protein)
- ADGRG6 (adhesion G protein-coupled receptor G6)
- FMNL2 (formin like 2)
- IGF2BP3 (insulin like growth factor 2 mRNA binding protein 3)
- NR2F1 (nuclear receptor subfamily 2 group F member 1)
- DLG1 (discs large MAGUK scaffold protein 1)
- SYNCRIP (synaptotagmin binding cytoplasmic RNA interacting protein)
- ANGPTL4 (angiopoietin like 4)
- SOCS6 (suppressor of cytokine signaling 6)
- DYNC2I1 (dynein 2 intermediate chain 1)
- KHDRBS1 (KH RNA binding domain containing, signal transduction associated 1)
- CDK19 (cyclin dependent kinase 19)
- CANX (calnexin)
- UBE2E3 (ubiquitin conjugating enzyme E2 E3)
- ZC3HAV1 (zinc finger CCCH-type containing, antiviral 1)
- GPBP1 (GC-rich promoter binding protein 1)
- GTF2I (general transcription factor IIi)
- STAT1 (signal transducer and activator of transcription 1)
- AVL9 (AVL9 cell migration associated)
- BNIP3L (BCL2 interacting protein 3 like)
- RASAL2 (RAS protein activator like 2)
- RUNX1 (RUNX family transcription factor 1)
- CRIM1 (cysteine rich transmembrane BMP regulator 1)
- ANKIB1 (ankyrin repeat and IBR domain containing 1)
- GNPDA1 (glucosamine-6-phosphate deaminase 1)
- ADAM10 (ADAM metallopeptidase domain 10)
- THOC2 (THO complex subunit 2)
- LPP (LIM domain containing preferred translocation partner in lipoma)
- MBTD1 (mbt domain containing 1)
- GPAT3 (glycerol-3-phosphate acyltransferase 3)
- HDAC8 (histone deacetylase 8)
- INVS (inversin)
- FNBP4 (formin binding protein 4)
- CALB2 (calbindin 2)
- KDM5B (lysine demethylase 5B)
- TMF1 (TATA element modulatory factor 1)
- ACBD3 (acyl-CoA binding domain containing 3)
- TRERF1 (transcriptional regulating factor 1)

Decreased expression (100):
- GAPDH (glyceraldehyde-3-phosphate dehydrogenase)
- HSPA5 (heat shock protein family A (Hsp70) member 5)
- TM4SF1 (transmembrane 4 L six family member 1)
- FTH1 (ferritin heavy chain 1)
- TMSB10 (thymosin beta 10)
- SPAG9 (sperm associated antigen 9)
- POTEF (POTE ankyrin domain family member F)
- WARS1 (tryptophanyl-tRNA synthetase 1)
- TP63 (tumor protein p63)
- PHLDA1 (pleckstrin homology like domain family A member 1)
- EGR1 (early growth response 1)
- ERRFI1 (ERBB receptor feedback inhibitor 1)
- ERO1A (endoplasmic reticulum oxidoreductase 1 alpha)
- HLA-B (major histocompatibility complex, class I, B)
- LOC112694756 (uncharaterized LOC112694756)
- KLF6 (KLF transcription factor 6)
- TXNRD1 (thioredoxin reductase 1)
- SERPINA3 (serpin family A member 3)
- MAP1LC3B (microtubule associated protein 1 light chain 3 beta)
- ACTG1 (actin gamma 1)
- RAB7A (RAB7A, member RAS oncogene family)
- KMT2E (lysine methyltransferase 2E (inactive))
- EEF1A1 (eukaryotic translation elongation factor 1 alpha 1)
- MCTP1 (multiple C2 and transmembrane domain containing 1)
- SCD (stearoyl-CoA desaturase)
- LRRC49 (leucine rich repeat containing 49)
- ZSWIM6 (zinc finger SWIM-type containing 6)
- HIVEP1 (HIVEP zinc finger 1)
- ANXA1 (annexin A1)
- IARS1 (isoleucyl-tRNA synthetase 1)
- WWTR1 (WW domain containing transcription regulator 1)
- GSK3B (glycogen synthase kinase 3 beta)
- SERPINE1 (serpin family E member 1)
- OLA1 (Obg like ATPase 1)
- ZBTB38 (zinc finger and BTB domain containing 38)
- ZFAND3 (zinc finger AN1-type containing 3)
- WNK1 (WNK lysine deficient protein kinase 1)
- ANK2 (ankyrin 2)
- UBR4 (ubiquitin protein ligase E3 component n-recognin 4)
- POLR2A (RNA polymerase II subunit A)
- INTS6 (integrator complex subunit 6)
- NEK10 (NIMA related kinase 10)
- UBC (ubiquitin C)
- SLC38A1 (solute carrier family 38 member 1)
- AGAP1 (ArfGAP with GTPase domain, ankyrin repeat and PH domain 1)
- HMGA1 (high mobility group AT-hook 1)
- AP2B1 (adaptor related protein complex 2 subunit beta 1)
- TGM2 (transglutaminase 2)
- ANKRD11 (ankyrin repeat domain 11)
- FBXO11 (F-box protein 11)
- DDX5 (DEAD-box helicase 5)
- TAPBP (TAP binding protein)
- GLS2 (glutaminase 2)
- ETNK1 (ethanolamine kinase 1)
- GCNT2 (glucosaminyl (N-acetyl) transferase 2 (I blood group))
- GNAS (GNAS complex locus)
- RPL23 (ribosomal protein L23)
- TBL1XR1 (TBL1X/Y related 1)
- PHLDB2 (pleckstrin homology like domain family B member 2)
- TRIO (trio Rho guanine nucleotide exchange factor)
- TNS3 (tensin 3)
- HOMER1 (homer scaffold protein 1)
- NUP98 (nucleoporin 98 and 96 precursor)
- USP34 (ubiquitin specific peptidase 34)
- ITPR3 (inositol 1,4,5-trisphosphate receptor type 3)
- ARHGAP5 (Rho GTPase activating protein 5)
- PABPC1 (poly(A) binding protein cytoplasmic 1)
- MYC (MYC proto-oncogene, bHLH transcription factor)
- MGAT5 (alpha-1,6-mannosylglycoprotein 6-beta-N-acetylglucosaminyltransferase)
- AFF4 (ALF transcription elongation factor 4)
- LARP4B (La ribonucleoprotein 4B)
- COL5A2 (collagen type V alpha 2 chain)
- RPLP1 (ribosomal protein lateral stalk subunit P1)
- RAPH1 (Ras association (RalGDS/AF-6) and pleckstrin homology domains 1)
- SLC4A7 (solute carrier family 4 member 7)
- RPL35A (ribosomal protein L35a)
- TMEM41B (transmembrane protein 41B)
- KPNA4 (karyopherin subunit alpha 4)
- LOXL2 (lysyl oxidase like 2)
- RFFL (ring finger and FYVE like domain containing E3 ubiquitin protein ligase)
- ABTB2 (ankyrin repeat and BTB domain containing 2)
- NUP58 (nucleoporin 58)
- RPLP0 (ribosomal protein lateral stalk subunit P0)
- ZNF217 (zinc finger protein 217)
- RPS24 (ribosomal protein S24)
- B4GALT5 (beta-1,4-galactosyltransferase 5)
- BICD1 (BICD cargo adaptor 1)
- RPL28 (ribosomal protein L28)
- CNOT1 (CCR4-NOT transcription complex subunit 1)
- CD44 (CD44 molecule (IN blood group))
- JMJD1C (jumonji domain containing 1C)
- MKLN1 (muskelin 1)
- RCOR1 (REST corepressor 1)
- NFKBIA (NFKB inhibitor alpha)
- IFRD1 (interferon related developmental regulator 1)
- ETV5 (ETS variant transcription factor 5)
- GARS1 (glycyl-tRNA synthetase 1)
- SDK1 (sidekick cell adhesion molecule 1)
- KRR1 (KRR1 small subunit processome component)
- TSC22D2 (TSC22 domain family member 2)
